Organism: Mus musculus
Source: Enrichr library RNAseq Automatic GEO Signatures Mouse
Set type: genes differentially expressed between conditions of a GEO RNA-seq study

Up-regulated or higher (250):
Abhd17c, Acod1, Aebp2, Akna, Alas1, Ampd3, Ankrd33b, Arhgef3, Arl5c, Atf4, Baz1a, Bcl10, Bcl2a1b, Bcl2a1d, Bcl2l11, Bcl3, Bcor, Birc3, Btg1, Casp4, Ccdc71l, Ccdc88b, Ccl3, Ccl4, Ccl5,
Ccl9, Ccrl2, Cd14, Cd40, Cd44, Cd83, Cdc42ep4, Cdkn1a, Cebpd, Cemip2, Cflar, Cited2, Clec4e, Clec5a, Clic4, Cln5, Csf1, Csrnp1, Cxcl1, Cxcl16, Cxcl2, Cyria, Dcbld2, Ddhd1, Dennd4a,
Dram1, Dse, Dusp16, Dusp4, Dyrk2, E2f8, Ehd1, Eif1a, Ell2, Ets2, Fam177a, Fam20c, Fcgr2b, Fchsd2, Filip1l, Fnbp1l, Foxp4, Frmd6, Fzd1, Gadd45b, Gas7, Gbp2, Gbp5, Gch1, Gpr132,
Gpr85, Gramd1a, Gsap, H2-Q4, H2-Q7, Hck, Herpud1, Hivep2, Hivep3, Cpd, Hspa1b, Icam1, Ifnar1, Ifngr1, Ifrd1, Igsf6, Ikbke, Ikzf1, Il17ra, Irak2, Irf1, Itga5, Jag1, Jak2, Jarid2,
Jdp2, Junb, Kctd12, Klf3, Klf6, Klf7, Klhl25, Kpna3, Lacc1, Larp1, Lcp2, Lilrb4a, Lztfl1, Malt1, Map2k3, Mapk6, Mapkapk2, Marcks, Marcksl1, Mcoln2, Mefv, Micall2, Mllt6, Mmd, Mmp13,
Msr1, Mtdh, Mtmr14, Myadm, Myo10, N4bp1, Nck1, Nfe2l2, Nfkb1, Nfkb2, Nfkbia, Nfkbib, Nfkbie, Nfkbiz, Nlrp3, Nod2, Nrp2, Odc1, Orai2, Osgin2, P2ry2, Pakap, Pde4b, Peli1, Pgs1,
Phldb1, Pik3cb, Pik3r5, Pim1, Plagl2, Plaur, Plek, Ppp4r2, Prag1, Prdm1, Pstpip2, Ptpn12, Ptprj, Pvr, Rab11fip1, Rab32, Ralgds, Rap2b, Rapgef2, Rarg, Rasgef1b, Rbpj, Rcsd1, Rel, Rela,
Relb, Rhbdf2, Rassf4, Ripk2, Rnd3, Rnf145, Rnf19a, Rnf19b, RP24-560O24.2, Rrs1, Sdc4, Septin11, Sertad2, Sgms1, Sh3bp4, Skil, Slamf7, Slc16a10, Slc25a37, Slc2a1, Slc2a6, Slc31a2, Slc39a14, Slc44a1, Slc4a7,
Slc7a11, Slc7a2, Slfn2, Snx10, Snx18, Snx20, Sod2, Sowahc, Spata13, Spred1, Spryd7, Sqstm1, Src, St3gal1, Stip1, Stk40, Stx11, Syk, Tank, Tasl2, Tes, Tfec, Tgm2, Tiparp, Tle3,
Tlr1, Tlr2, Tnf, Tnfaip2, Tnfaip3, Tnfrsf1b, Tnip1, Tnip3, Top1, Tpm4, Traf1, Trib1, Trim13, Trip10, Trps1, Tshz1, Txnrd1, Ube2f, Vasp, Zc3h12a, Zc3h12c, Zfp263, Zfp800, Zhx2, Zswim4

Down-regulated or lower (250):
Adamts10, Dna2, Zmym6, Socs6, Midn, Slc40a1, Tbl1xr1, Kif21b, Rgs2, Stard8, Cdk20, Tmem273, Tmem126b, Flvcr1, Susd3, Fbxw7, Fgd6, Tbc1d14, Jmy, Vps18, Pacc1, Helb, Dgkz, Plekhm1, Adi1,
Klc4, Narf, Atf3, Ing4, 9930111J21Rik2, BC005537, Slc25a45, Aatk, Soat1, Iffo2, AI467606, Kcnj2, Pcyt1a, Plekhm2, Nceh1, Jun, Enc1, Fbxl20, Snx24, Wipf1, Slc37a2, Mxd4, Fhip1b, Zmynd8, Fnip2,
Lpin1, Tmem86a, Cln8, Xpc, Akap10, Nfam1, Arl11, Casp9, Apobec1, Zfp395, Gpr146, Ccsap, Slc12a9, Rhov, Rnf144b, Mknk2, Cerk, Gnpda1, Lpar6, Mfsd12, Lhfpl2, S1pr2, Rgs14, Pparg, Mafb,
Rere, Dnmt1, Per1, Dusp6, Ints6l, Map3k9, P2rx7, Prmt2ip, Rasgrp3, Foxo3, Slc29a3, Lyl1, Ercc6, Cyth4, Flcn, Clec2i, Slc26a11, Eepd1, Sack1f, Fli1, Irf2bp2, Engase, Themis2, Zfp652, Ncoa3,
Zc3h12d, Rassf5, 5031439G07Rik, Nbeal2, Snx30, Pacs2, Klf9, Slc45a4, Zfp36l1, Gm10521, Cblb, Chst12, Sox4, Rap2a, Hhex, Sh2d3c, Cpeb2, Tfeb, Rgl2, Lpar5, Sash3, Irf8, Ski, Dbp, Cebpa,
Tgif1, Nhsl3, Plekhg3, Vps39, Cnr2, Zfand2a, Zfp90, Tef, Lfng, Samd8, Fbxo32, Zfp710, Rasa3, 6430548M08Rik, Mertk, Bltp3a, 2310022A10Rik, Gask1b, Plin2, Wdr81, Map3k1, Tet3, Arhgap45, Hdac5, Tbc1d2,
Ctdsp2, Tmem140, Zbtb1, Fblim1, Trim65, Slc36a1, Gadd45g, Rcan3, Zfyve28, Kmt5c, Ddi2, Sec22c, Fos, Pbx2, Mfsd11, Ypel2, Dnmt3a, Cd200r1, Cxcr4, Rnasel, Snx33, Mast3, Rassf2, Zfp704, Ndst2,
Zer1, Gyg1, Klhl21, Tnfaip8l2, Aph1c, Pfkfb4, Atf7ip, Lratd2, Speg, Sfi1, Arl4c, Il6ra, Fam78a, P2ry1, Tsc22d3, Slc43a2, Zbtb38, Ier5l, Ago4, Arrdc3, Trp53inp1, Cyp27a1, Pdp1, Cdan1, Gan,
Rassf3, Cd300lb, Osbpl11, Zfyve26, Thbd, Rab3il1, Mnt, Arhgap25, Rab7b, Lonrf3, Spsb2, Sgsh, Cep250, Fbxo31, Atosa, Dhrs3, Stard9, Tnrc18, Cipc, Prune1, Rab11fip5, Vgll4, Zfp36l2, Klhl24, Rab40c,
Sesn1, Rsrp1, Tec, Slc30a1, Irf2bpl, Fbxo21, Fam117a, Plekho1, Bbc3, Ldlrap1, Slc38a12, Arhgap39, Pdcd4, Rell1, Pdxk, Crebrf, Angptl2, Tifab, Rfc1, Trim25, Inpp5d, Arhgap19, Fgd4, Abcg1, Casp2

Gene set: Lxr Neutrophil Cis-Repression Efflux GSE109997 1
Study: GSE109997
